Mecp2 Rate Highly Methylated GSE128186 1
Mus musculus, Enrichr library RNAseq Automatic GEO Signatures Mouse

Study: GSE128186
Set type: genes differentially expressed between conditions of a GEO RNA-seq study

Up-regulated or higher (250):
3830408C21Rik, 6330409D20Rik, 9030612E09Rik, Abhd17b, Acacb, Adgre1, Adgrl2, Adora3, Ano4, Apbb2, Apoc1, Apol7b, Arid5b, Dok1, B2m, B3gnt2, Barhl2, BC002163, Bcl2l11, Birc2, Bmper, Ca14, Cadm1, Camk1d, Camta1,
Cbll1, Cbln4, Ccdc170, Ccdc60, Ccnk, Cd180, Cd53, Cd99l2, Cdc40, Cfap52, Cfap97d2, Champ1, Chst5, Clic5, Cmtm7, Cnih1, Cnmd, Cntln, Cntnap4, Col25a1, Crim1, Ctla2a, Ctnnd1, Cwf19l2, Cxxc4,
Dab1, Dctn4, Ddx21, Dennd1c, Deup1, Dnajb9, Dnase1l1, Dock2, Dock5, Dpp4, Dr1, Eif1a, Eif2s3y, Eif5a2, Elf1, Elovl1, Eml4, Eno3, Enpp5, Eps8, Etfrf1, Fam3a, Fam8a1, Fancl, Fat2,
Fat4, Fbxo33, Foxn3, Fundc2, Gadd45a, Gdi1, Gfra1, Gjc2, Gla, Glb1l, Gm11346, Gm15280, GM17732, Gm1818, Gm18190, Gm28539, Gm29257, Gm3194, GM42742, Gm4735, Gpatch1, Gpr183, Gtf2e1, H2bc9, Hbb-bt,
Hhip, Hivep1, Hmgcll1, Ids, Ikzf1, Irag1, Irak1bp1, Kcnip4, Klf5, Lamtor3, Lca5, Lig4, Lmod1, Lrrn3, Lyrm2, Magi1, Magt1, Mamdc4, Mast4, Mb21d2, Mfap1a, Mfsd6, Mns1, Ms4a6b, Msx2,
Mtf1, Mtmr2, Myo1g, Nat8f1, Neu2, Nfatc1, Nphs2, Nqo1, Nr2f2, Nupr1, Otx2, Padi6, Paqr5, Parp8, Pcdha11, Pcdha3, Pcdhac1, Pcdhb11, Pcdhb4, Pcdhgb1, Pde4d, Phldb2, Pigh, Pla2g5, Plagl1,
Plekhn1, Pmaip1, Pou2f2, Ppm1l, Ppp1r2, Ppp6r3, Prkacb, Prom1, Prorp, Ptpn14, Ptpro, Pwwp4b, Pygm, Qrfpr, R3hcc1l, Rab11fip2, Rapgef2, Rars1, Rbfox1, Rbm34, Rbm47, Rhno1, Rhoq, Rmi1, Rnf128,
Rnf6, Rnls, RP23-253I14.4, RP23-457I3.2, Rps12-ps9, Scrn3, Scyl3, Sdk1, Sdsl, Senp1, Sepsecs, Serpinb6b, Setbp1, Sgk1, Sgo1, Slc11a1, Slc15a1, Slc15a3, Slc25a34, Slc2a4, Slc35e2, Slc35g1, Slc38a4, Slfn5, Smoc2,
Snx9, Sp110, Spats1, Spin4, Spock1, Srsf12, Sspn, St6galnac5, St8sia1, Svip, Sytl4, Tab2, Taf2, Tafa2, Tanc1, Tbc1d8, Tcaim, Tenm3, Tlr13, Tlr4, Tmeff2, Tmem232, Tmem253, Tmem267, Tmem53,
Tnfsfm13, Tox, Trim12c, Tsfm, Tshz2, Ttc8, Tyw5, Ube3d, Umad1, Uncx, Ush2a, Usp38, Washc2, Wfikkn1, Zc2hc1c, Zfp1003, Zfp1008, Zfp318, Zfp449, Zfp472, Zfp493, Zfp608, Zfp626, Zfp74, Zmat4

Down-regulated or lower (250):
Mid1ip1, Prtn3, Cd1d1, Six5, Inhbb, Ccdc157, Zfp772, Bbof1, Prph, Tnfaip8l1, Ogdhl, Odad1, Abcb8, Rslcan18, Gfra4, Dsg2, Rex1bd, Gcat, Ttc27, Rhbdl3, Mpst, Dcaf12l2, Cers1, Aamp, Rbm12b1,
Pde1b, Spin2c, Ier5, Emx1, Ca4, Hapln3, Pdlim7, Pde4c, Syt10, Dhcr7, Prss56, Ano3, Gm10359, Chia1, BC024139, Polr1h, Sarm1, Mrpl23, Fgf16, Insyn1, Akna, Tyro3, Rgs14, Tmc4, Liat1,
Yjefn3, Gpr37, Fam181a, Rdh5, Thumpd2, Med29, Sdhaf1, Cngb1, Rcc2, Tymp, Slco6c1, C2cd2, Fzd8, Gm8206, Pstpip1, Pus1, Efs, Gapdhrt, Arhgap22, Plcb3, Bmyc, Ndufaf8, 3110009E18Rik, Cdk18, Ebag9,
Gm9843, Poll, Sez6, Myh3, Sp8, Borcs8, Dlx2, Pls3, Serinc2, Gm10193, Fam98c, Wfdc2, Pm20d1, Acy3, Socs1, Tle6, Ramacl, TMEM28, Cib2, Efnb1, Abcb1b, Cfap418, Gen1, Slc14a2, Pip5kl1,
Bloc1s4, RP23-74O12.6, Gm12671, BC030500, Slc35d3, Ahcyl, Celf3, Ntng2, Ethe1, Clec12a, Fbxw4, Crym, Slc18b1, Foxo6, Nrarp, Ctf2, Lemd1, Nppc, Gng4, GM45233, Rdh12, Dmrta2, Pcp4l1, Zglp1, Col22a1,
Elfn1, CAAA01147332.1, Dnajb6-ps, Cntn2, Sbspon, Naa10, Gpt, B3gnt8, CR974586.6, Alpk2, Myom2, Cntnap3, Gm45234, 1110038F14Rik, Clpp, Pih1d1, Mon1a, Casp1, Surf6, Gm10644, Skap1, Rab33a, Ndufs5, Sem1, Relb,
Prox2, Kctd14, Gm7331, Rabggta, Cd40, GM28048, Rangrf, Lekr1, Vwce, Hpdl, Cyp4f15, Efcab15, Chchd6, Gadl1, Gm6981, Dhrs7b, Tmem177, Gm4366, Insig1, Fam227a, Gdpgp1, Tmem210, Rubcnl, Nmnat3, Nhp2,
Pwwp4a, Bhlha15, Morn2, Scyl1, Atp6ap1l, Cimap1d, Rpl10-ps3, Cpne2, Gpr160, Adamtsl2, Abcd1, Smim20, Tmem268, Slc2a9, Eepd1, Gm4929, Borcs6, Doc2g, Pagr1a, Dnah9, Gm13889, Hmgb3, Gm20768, Syk, Ampd2,
Mafa, Fcsk, 1700001O22Rik, Rin1, Wnt7b, Taf8, Pgap6, Gm7335, Gm10481, Rtl8c, Adcyap1, Stc2, Grm2, Clca3a1, GM42688, Mrpl4, Dsc2, Exosc5, Pparg, Foxj1, Gng13, Kcnc3, Lrrc20, Gm4724, Grap,
Nxpe3, Gm5559, Npas1, H3f3c, Erbb3, Pnpla6, Irf2, Gmds, Ccdc124, Lrrc45, Npcd, Abt1, Spon1, Gm6641, Syt6, Kcnq4, Fgfbp3, Krtcap3, Flrt1, Cfap69, Telo2, Cep41, Tmem158, Cfap119, Scmh1
